Organism: Rattus norvegicus
Source: Enrichr library DrugMatrix
Set type: genes differentially expressed in rat or human cells and tissues after a compound
Resource: https://ntp.niehs.nih.gov/drugmatrix/

Up-regulated or higher (316):
Abcb6, Abi1, Acaa1b, Acadm, Acsl4, Adh1c, Adhfe1, Adi1, Adora3, Adtrp, Ahcy, Aifm1, Ak2, Ak3, Ak4, Akr7a3, Amfr, Ankrd37, Anp32a, Anxa1, Apoo, Arf4, Arfgap3, Aspg, Asxl1,
Atp1b3, Atp2b1, Atp5f1d, Atp5mc3, Atp5mf, Atp5pb, Atp6v0e2, Banf1, Bckdhb, Bckdk, Bkgd, Bpnt1, C17h6orf62-ps1, Capn15, Cbs, Ccng1, Cd63, Cdc42, Cdkn1a, Cfl1, Chkb, Chst10, Ciapin1, Cldn3, Cldn7,
Cox7b, Cp, Cpd, Cpq, Cpt1a, Crem, Crot, Cryab, Csrp1, Ctbp1, Cth, Ctsc, Ctsd, Ctss, Cyb5a, Cyb5b, Cycs, Cyp2e1, Cyp4a8, Dab2ip, Dao, Dapk1, Ddx6, Decr1, Defb1,
Dhtkd1, Dlat, Dmgdh, Dnajb9, Dpys, Dusp7, Echs1, Eci3, Ednrb, Eif2s1, Eif4a1, Eif4e, Eif5, Eif5b-ps1, Emc3, Ephx1, Eps8, Esd, Etnk1, Faap24, Fads1, Fah, Fam107b, Fhl1, Fkbp5,
Fmo3, Furin, G6pc1, Gabarap, Gal, Gamt, Gc, Gclm, Gda, Gfm1, Ghdc, Gk, Gldc, Glod5, Glul, Glyatl2, Gnai3, Gpx3, Grem1, Grpel1, Gsta2, Gstm1, Gsta3, Gstt3, Hacl1, Hadh,
Hadhb, Hbp1, Herpud1, HIAT1, Hibadh, HIST1H4B, Hmga2, Hmox1, Hnrnpa1, Hnrnpf, Hopx, Hpn, Hprt1, Hrg, Hspbap1, Hspe1, Idh3g, Ifngr1, Igfbp3, Inhbe, Ipmk, Isg20l1, Itprid2, Khk, Klf9,
Klk1b3, Pnp, Lamp1, Ldha, Ldhal1, Ldhb, Ldhd, Lmbrd1, LOC103690178, LOC120101643, LOC690109, Lrpap1, Lsr, Maf, Manba, Mapt, Mccc1, Med1, Mgat3, Mgp, Mgst1, Mif, Mmp2, Mpst, Mrpl43,
Mrps16, Mrps5, Mrps7, Mtarc2, Napa, Nat8f3, Ndrg1, Ndufb8, Ndufs7, Ndufv2, Nedd4l, Nedd8, Nlgn2, Nlrp6, Nme2, Npm1, Nptxr, Nt5e, Odc1, P4hb, Pabir1, Pah, Pawr, Pbld1, Pcca,
Pck1, Pcna, Pcsk7, Pdia3, Pdk2, Pdzk1ip1, Pecr, Perp, Pgam1, Pgap6, Pgk1, Pgrmc1, Phb2, Pitpnb, Pitrm1, Plat, Pld2, Plpbp, Pnpla2, Popdc2, Ppcs, Ppp1cb, Ppp2ca, Ppp4r3a, Prdx1,
Prodh1, Prps1, Psat1, Psma1, Psmd2, Puf60, Rab11fip3, Rab5if, Ranbp1, Rb1, Rbbp7, Rdh16, Ren, Rfk, RGD1564906, Rhoa, Rida, Rnasek, Rnf181, Rnf5, Rpl10a, Rpl29, Rpl32, Rpl6, Rps11,
Rps17, Rps3a, Rps6, Rpsa, Sat2, Sc5d, Scn4a, Sdcbp, Sdhd, Selenbp1, Selenop, Serpini2, Slc17a5, Slc25a10, Slc27a2, Slc3a1, Slc4a4, Slc6a18, Slc7a12, Snrpel1, Snw1, Snx5, Spp1, Spsb1, Sptbn1,
Src, Srrm2, Srsf5, Stradb, Sult1a1, Swi5, Tacr1, Tbc1d10a, Tcp1, Tfrc, Thnsl2, Tmbim6, Tmem183a, Tmem252, Tmem38b, Tmlhe, Tnfrsf12a, Tnrc6a, Tns1, Tpm4, Tpp1, Trak1, Tsc22d1, Tsc22d3, Tsc22d4,
Txnip, Ube2b, Ubqln1, Ugdh, Ugp2, UGT1A6, Upb1, Uso1, Usp2, Vps29, Vps51, Wdfy1, Xylb, Ybx1, Zfp354a

Down-regulated or lower (284):
Aadat, Abhd17c, Acadl, Acox1, Acss2, Acta2, Acy1, Adss2, Agpat1, Akr1a1, Akr1b1, Alas2, Aldh6a1, Anapc4, Ankrd10, Ankrd46, Anpep, Anxa5, Ap2m1, Arhgap18, Arid2, Atp1b1, Atp5f1c, Atp5mc1, Atp5mc2,
Atp5po, Atp6ap2, Atp6v1a, Atp6v1c1, Atrnl1, Bend5, Bpgm, Bri3, Bsg, Btbd1, Btg2, C13h1orf115, C1qbp, Ca2, Ca3, Calb1, Calm2, Calml4, Camk2n1, Cand1, Cavin3, Ccz1, Cd74, Cdc50a, Cdh1,
Cdipt, Cela1, Cggbp1, Churc1, Cisd1, Cisd3, Ckap5, Clcnka, Cltrn, Cmbl, Cmpk1, Cmtr1, Cnot10, Cnpy3, Coa5, Col4a5, Commd9, Comt, Cops9, Cotl1, Crocc, Cryz, Ctsh, Cul3, Cx3cl1,
Cxcl12, Cxxc5, Dcakd, Ddc, Ddx50, Ddx54, Degs1, Depp1, Dhrs1, Dis3l, Dock8, Dpp4, Dusp3, Egf, Ehd1, Eif4g2, Eln, Enpep, Ephx2, Ewsr1, Exosc5, Ezr, Fam111a, Fam76a, Fbp1,
Fbxo9, Flna, Fos, Fth1, Fxyd2, Fzd5, G0s2, G3bp2, Gatm, Gbe1, Gclc, Ggh, Gpm6a, Grhpr, Gspt1, Gucy1b2, Guk1, Haao, Hao2, Hbs1l, Hmgn1, Hnrnpm, Hsd11b2, Hspa8, Ibsp,
Ier2, Igfbp5, Immt, Inmt, Irf2bpl, Itm2c, Jtb, Jun, Junb, Kank1, Kcna2, Kgd4, Kiaa1191, Kifc1, Klhdc8a, Kmt5a, Laptm4b, LOC100910973, LOC302085, Lrp2, Ltap1, Ltbp4, Lyplal1, Map4k3, Marchf6,
Marcks, Mavs, Mbd3, Mcee, Micos10, Mpc1, Mpnd, Mrfap1, Mrpl15, Mrpl16, Mrpl18, Mrps35, Msrb1, Myadm, Myh9, Nap1l4, Ndufa10l1, Ndufa3, Ndufa5, Ndufb11, Ndufb5, Ndufb7, Necap1, Nedd4, Nid2,
Nit1, Nnt, Nomo1, Nr0b2, Nrep, Nsa2, Nudt4, Nudt7, Osgin1, Ostf1, Oxa1l, Oxsr1, Pacc1, Palm2akap2, Pcbp1, Pccb, Pcolce, Plau, Plbd2, Plod2, Plpp3, Ppp1r1a, Prph, Prr14l, Psma4,
Psme1, Psph, Ptcd3, Ptger3, PTHR1, Ptpa, Pts, Pttg1ip, Pyroxd2, Rack1, Rap1gap, Rere, Retsat, RGD1561181, Rnpep, Rpl23, Rpl39, Rps15, Rps8, RT1-Da, Rtl8a, Rufy1, S100a1, S100a4, Samm50,
Sdhb, Sephs2, Septin4, Sert1, Sf3b2, Skap2, Slc22a12, Slc22a18, Slc29a3, Smad5, Smpd1, Snrnp27, Sod1, Sostdc1, Sparc, Spcs3, Sub1, Sumo3, Tagln, Tagln2, Tbc1d14, Tceal9, Tff3, Tgm2, Tgoln2,
Thada, Tln1, Tmed7, Tmed9, Tmem14c, Tmem204, Tmem223, Tmem43, Tmpo, Tnc, Tnip1, Tpt1, Trappc2, Trim35, Tsen34, Tspan12, Tspan3, Tubb4b, Tubb5, Txn1, Tyrobp, Ubl3, Umod, Urod, Use1,
Vdac2, Vdac3, Vegfa, Wbp2, Wwc2, Ybx3, Zfp36, Zfp36l1, Zfp36l2

Set: Phenacemide-400 mg/kg in CMC-Rat-Kidney-3d
